Hic1 Quiescent Subpopulations Fates GSE110038 1
Mus musculus, Enrichr library RNAseq Automatic GEO Signatures Mouse

Study: GSE110038
Set type: genes differentially expressed between conditions of a GEO RNA-seq study

Up-regulated or higher (250):
1110059E24Rik, AB124611, Abca8b, Abcd2, Abhd18, Acsm3, Actc1, Acvr1c, Adgrd1, Adgrg2, Adh7, Adra1b, Akap7, Aldh1a2, Aldh1a3, Aldh3a1, Aldh3b1, Angptl7, Ankrd29, Antxr2, Anxa3, Anxa8, Apcdd1, Apln, Apol9a,
Apol9b, Apold1, Armcx4, Arrdc3, Asphd2, Atp2a3, Brix1, C130074G19Rik, C1qtnf7, C4b, Camk2n1, Cbx4, Ccbe1, Ccdc3, Ccl24, Ccn2, Ccn5, Ccnd1, Cd209b, Cd209d, Cd209f, Cd209g, Cd247, Cd53, Cdkn1b,
Cfh, Cfp, Chil5, Clec10a, Cmklr2, Cmss1, Col11a2, Col27a1, Col9a1, Colec12, Comp, Cox4i2, Cp, Csad, Csf1, Csf2rb, Csf2rb2, Ctdspl, Ctsc, Cxcl14, Cyp1b1, Dcn, Dgkg, Dpp4, Dusp26,
Efemp1, Eif2a, Elmo1, Eln, Elovl7, Emilin3, Emp3, Endod1, Entpd1, Ephb6, Ephx3, Eps8l2, Erc2, Errfi1, Evpl, Exoc3l2, F13a1, Fads3, Fam124a, Fbln5, Fgfr3, Flrt2, Flt3l, Folr2, Foxq1,
Foxred2, Gdf6, Gem, Gfpt2, Gfra4, Gjc1, Gpnmb, Gpr20, H2bc6, Has1, Higd1b, Ifi204, Ifit2, Il13ra1, Itpr3, Kank4, Kcne4, Kcnt1, Kctd12, Klhl33, Klk1, Kpna2rt, Lama3, Lamc3, Lepr,
Lfng, Lrrc32, Ltbp2, Mcub, Mical1, Mlf1, Mme, Mpp2, Mpzl2, Mrc1, Mrgprf, Msl3l2, Mthfd1l, Myzap, Naa30, Nell1, Myc, Notch3, Nox4, Nptx1, Nrgn, Nrip2, Nrp2, Nt5dc2, Ntn1,
Nxpe3, Nxph3, Oasl2, Ociad1, Ogdhl, Olfml2a, Olfml3, Or51e2, P2rx7, Pamr1, Papln, Pcolce2, Pdlim2, Penk, Phf11d, Pip5k1b, Pitpnm3, Pkn3, Pla2g2d, Plcg2, Plpp3, Plvap, Pou2f2, Ppl, Ppp1r1b,
Prdm8, Prelp, Rapgef4, Rasa3, Rasd1, Rasl12, Rdh14, Rgs4, Rin2, Rnf113a2, Rnf208, Robo2, Rps4l, Rtn4rl1, S100a4, S1pr3, S1pr4, Scara3, Scarb1, Scn7a, Sec14l2, Selenop, Sema3e, Sema3f, Serpina3c,
Serpini1, Sesn1, Sh2d4a, Shroom3, Slc6a2, Slc6a4, Slco2a1, Slco4a1, Slit3, Smagp, Smg6, Sncg, Snrpa1, Sox13, Spon1, Srms, Srp54a, Srp54b, Srsf7, St6galnac5, Stum, Sult5a1, Syne3, Syt11, Tbc1d30,
Tbx2, Tceal3, Thbd, Thsd4, Timd4, Tlr2, Tmc3, Tmc5, Tmem132c, Tmem176a, Tmem176b, Tmem255b, Tmem26, Tmt1a, Trim62, Trpv4, Tslp, Tspo, Ucma, Vbp1, Vim, Vit, Zfp185, Zfp365, Zfp949

Down-regulated or lower (250):
Cspg4, Lrrc36, Cdk6, Slc6a7, Tie1, Pde4c, Ctsk, Vash2, Aplp1, Ddah1, Vipr1, Clstn3, Lsamp, Fat4, Cbfa2t3, Tead4, Cpxm1, Spaar, Enpp1, Adgra2, Grap, Mamdc4, Arhgef40, Tnc, Cables2,
Fryl, Il33, Epb41l3, Spred2, Islr, Slc26a10, Plat, Ppp1r13l, Adam22, Zdhhc18, Krt19, Kank3, Lims2, Rnd2, Hunk, Arap1, Fam167a, Dll4, Prg4, Fhl2, Col8a1, Pea15a, Cpm, Vash1, Dtx3,
Cnst, Ca7, Slc35f1, Myo1b, Col6a6, Castor1, Ldlrad3, Spock2, Mcam, Elmo2, Abca2, Rerg, Dtx4, Sdc3, Tnfsfm13, Slc28a2, Steap4, Ablim3, Galnt17, Lypd2, Gpihbp1, Asap3, Large1, Thbs3, Unc5b,
Plau, Gdf11, Vac14, Mprip, Adh1, St6galnac3, Rasgrp2, Igdcc4, 4930523C07Rik, C1qtnf5, Glis2, Htra1, Cdh5, Smoc2, Vtn, Arap3, Tmem119, Prom1, Pdgfrl, Thsd1, Cmip, Colec11, Mfap5, Pth1r, Dennd2a,
Hspa12b, Hic1, Htr7, Scarf2, Epha4, Sema6b, Slc36a1, Col5a3, Chpf, Adra2b, Ndor1, Cdh23, Col5a1, Phldb3, Ralgps1, Stard8, Galnt10, Enpp2, Cldn15, Lyn, Dlk1, Fgfr4, Cdh4, Nmb, Col6a2,
Fst, Lamc1, Il17rd, Casp7, Plekhg3, Kif26a, Pik3c2b, Traf3, Cmtm8, Slc6a9, Limk1, Traf2, Tgfb3, Lama4, Agap2, Kremen1, Hmcn2, Slc1a1, Cfap54, Plxdc1, Cxcr4, Col6a1, Btnl9, Casz1, 2900026A02Rik,
Prkx, Gpc3, AC152063.15, Agrn, Cyp2d22, Pip5k1c, Tubb2b, Scd2, Il17d, Arhgap27, Tiam1, Sfrp1, Col15a1, Enpep, Entpd2, Ushbp1, B4galnt1, Sh2d3c, Fzd2, Pnma8b, Ggt5, Prkd2, Palm, Grk3, Dact2,
Etv6, Syt7, C1qtnf6, Akap12, Card14, Ifi30, Cdkn1c, C1s1, Fbln2, Plekhg1, Kera, Pianp, Mtf1, Kcp, Cygb, Clmn, Col3a1, Engase, Prag1, Arhgef15, Col4a2, Qprt, Sash1, Podn, Adcyap1r1,
Ehd1, Tmcc3, Rab3d, Pdgfrb, Gprc5b, Igfbp3, Susd2, Ca4, Gpr4, Nynrin, Angptl1, Otub2, Septin8, Irf5, Auts2, Il12rb2, Ssh2, Pde9a, Tmc8, Map4k2, Adam23, Dpy19l3, Daam2, Adamtsl2, Cacna1h,
Hhipl1, Igsf3, Adam19, AIM1, N4bp3, Nepn, Pax7, Amhr2, Irag1, Gja1, Lgi2, Fam89a, Gabrr1, Chd3, Rem1, Tpst1, Nlgn2, Srebf2, Hspg2, Cd276, Nos3, Kcnj8, Sertad4, Slc12a5, Tspan11
